# CA-42-YI34_0.1uM

Organism: Homo sapiens
Source: Harmonizome dataset NIBR DRUG-seq U2OS MoA Box Gene Expression Profiles
Set type: drug perturbation
Association: gene-drug perturbation associations by differential expression of gene following drug perturbation
Measurement: gene expression by RNA-seq

Dose=0.1uM, ZY63TG2Nhl, Deoxycytidine kinase-1 inhibitor;DCK gene inhibitor targeting DCK (Novartis, 24883191)

Increased expression (249):
FKBP1A, MYL6, ATOX1, SNRPA, KRT17, VPS28, TIMM17B, LSM7, CENPM, UBE2C, MFAP2, GAPDH, FES, EIF5AL1, SCAND1, LMNA, TUBB, POLR2E, NUCB1, NDUFB10, HSD17B10, RPL18, MAPK12, RRP9, PPP4C,
SSNA1, NDUFA11, HSPB1, NAA10, THOC6, SEC61A1, PKMYT1, RPS15, BCAR1, TBCB, RPL37A, CDC20, SNRPB, TNNI3, PRAF2, PDZD2, IMPDH2, CCT7, SYNGR1, PPDPF, HDLBP, PNPLA6, COX8A, RHOG, FKBP1C,
PKIG, POMT1, ECI1, DNLZ, RPL18A, FXYD6-FXYD2, KRT8, TMEM9, SSC4D, GSDMD, PCOLCE, TPM2, KIF22, RABAC1, SYNPO, MAPKAPK2, PTMS, ROMO1, WDR46, RPS5, ZNRD2, ASPSCR1, APBB1, APLP1, INTS11,
INAFM1, MICOS13, CENPU, CTSD, TIMP1, TNNT1, MVP, FADS2, NAT14, SLC22A17, PDLIM4, GPC1, GPNMB, PHF24, NDUFS7, CTSA, RPL28, SLC33A2, NDUFS5, UQCC3, TGFB1, FAM50A, TAGLN, UBXN1, CAMK1,
DOK1, P3H1, AP2S1, ZNF740, ERG28, ARL2, PRPF38B, RABGGTA, TMEM205, PLEC, MOV10, ROGDI, NOC4L, LGALS1, CLU, NDUFA13, FOXP1, SERPINB6, SF3B6, PRDX2, NUDT1, TARBP2, MT1X, RPLP0, NDUFB7,
ACYP2, GSN, EDF1, C6orf15, TECR, PAFAH1B3, VPS51, TAF6, NDUFV3, ZNF90, ASL, DPCD, GALK1, THEM6, LONP1, RPS29, DYNLRB1, RPLP2, JMJD8, CRYAB, PHPT1, VPS16, BSG, RNPEP, IRF3,
TRAP1, CPNE1, WDR13, PLCD1, NISCH, C1orf50, CTSH, VAMP2, HRAS, FRG2, CUEDC1, ARC, PRRX2, TCEA2, RPUSD3, MKS1, MDK, PHLDB1, STK11, DDIT4, RNASEK, CSNK1E, MAGED2, C1QL1, PRPF8,
HSPBP1, CORO1B, NCAPH2, CDKN1C, VKORC1, COX6B1, PTRH1, AURKAIP1, TSTD1, DAZAP1, CDK11A, C1orf198, CYBC1, RBP1, RAD9A, ISG15, RPL15, SPATC1L, CIB1, C19orf47, CST3, MED15, TSPAN17, IDH3G, SPRYD3,
UBA1, C19orf81, EGFL7, MCM4, URM1, SH3PXD2B, ABHD4, ASAH1, INPP5A, METTL26, MAGED1, AP1M1, TPGS1, USP25, SYTL1, HMGA1, KRT75, REEP6, TUBG1, NT5C3B, TRMT2A, PITPNM1, KRT14, NSMCE1, CCDC24,
RPS21, MRPL40, MGRN1, ZNF592, TMEM109, ALDH1L1, TRIOBP, MPG, FSD1, PPP1CA, DFFA, PCYT2, CACNG8, SCRN2, EEF1AKMT4, PAXX, MRPS21, LHPP, MLF2, BIN3, C12orf57, TRAF7, USP30, SURF1

Decreased expression (1436):
CTDSP2, TMA7, RPL4, ALDH9A1, YBX1, TAF1D, UBE2N, POLGARF, MSMO1, CDK2AP1, YBX3, TSPYL5, USP21, NAA50, NOB1, CYCS, PCLO, TMEM123, TPT1, TARDBP, TLNRD1, ARPC5L, TMSB10, SELENOS, ACTG1,
PFDN1, SELENOH, MAPK1IP1L, PNO1, MLXIP, WDFY3, USP14, ERBIN, AP3S1, EIF1, CYB561, TRIAP1, MYEOV, CHCHD3, GOLM1, ATP5F1B, UBA2, EID2, TXNRD1, UFC1, SNRPB2, MIMS1, ARPC5, ANAPC7, SLC25A32,
ATIC, DNAJB11, ENAH, RFTN1, SNX24, SFSWAP, TTL, ARPC2, TXNL4A, RPL23, BEX2, DLAT, MRFAP1, TAF13, TOMM5, RCC2, ETV5, BANF1, RPS8, VMP1, ARMC10, GADD45A, MAGEA3, VRK2, FAM120AOS,
GABARAPL2, FOXD1, TPST2, COPB1, NBEAL1, EIF3L, KIAA2013, DNM1L, RBM39, PTS, JPT2, PROSER2, GMPPA, SUGCT, TMX2, TUBB6, TYMS, STK17A, HMGN1, SRSF3, RPL7, SCCPDH, OSTC, IER3IP1, PWP1,
FAF2, ITGAE, TGFB2, THYN1, SRPX, ETV4, GPANK1, EGFLAM, PAPSS2, YPEL5, AURKA, EIF4G2, SBDS, RPL12, LTAP1, ERN1, SLC25A24, ITGB1BP1, YY1, SPARC, BNIP3, SLAIN2, MYO19, ZNHIT6, ARIH1,
GTF2A2, RIC8A, DCAF12, CKAP2L, CLPTM1L, RAB5IF, UBE2D3, EMC3, BCL10, TRIM25, RAB27A, AHCY, EIF5, MAGEA4, C1orf174, UQCRH, CUL2, TENT4A, TACC3, ZDHHC2, TNFRSF12A, ERC2, ATP11B, UNG, DUSP12,
PTTG1IP, DESI2, ID1, RAB8B, EID1, BPTF, WRNIP1, XPNPEP1, TMEM33, FTH1, WDR77, IL13RA1, OGA, SHQ1, COTL1, PRAME, USP39, DERL2, ZNF599, GNG12, HSPD1, ZDHHC7, GTF3A, CDC23, VSIG10,
PDCD5, ARHGEF17, NPM3, CDC25C, ERH, CNBP, FXN, STRIP1, KDELR2, SLC7A6OS, VAPB, TIPRL, RPTOR, MSRB3, RAB5A, CCT6A, SPPL3, CHCHD1, IL32, ANKRD16, SYS1, RTN4, PPIC, PFN2, HACD3,
TPM1, UQCC1, NRBF2, MCM3AP, NUDT15, RPS6, EMB, DCUN1D5, ERBB2, FRMD6, NHSL2, TUBA1C, SPNS1, HIRA, LSM5, YY1AP1, SRSF8, RCAN2, ATP5MC3, WLS, PSMD9, BOLA1, NFYA, MRPS17, SRPRA,
RPS3A, COPRS, MTHFD2, ELOVL5, RBM22, SCAF1, TSLIG1, NANS, QTRT1, MYO5B, CMTM3, CREBBP, TOP1MT, STYX, OXCT1, SREK1, ATXN10, CIAO2A, SERF2, PIGS, KPNA4, ACAD9, GFM1, PPP2CB, RBM18,
NUDT9, PRKAR1A, CDH2, RPL9, SLF2, SEC61B, EXT1, NDUFA6, GNPDA1, ZNF33B, TMEM41B, GRID1, MT2A, MPC2, MORF4L2, LGALSL, ARF4, STN1, MRPL46, MBD4, ERCC6L2, YWHAQ, SLC25A21, EEF1D, RNF166,
RND3, NCKAP1, ATP5PF, IMMT, HTATSF1, SH3KBP1, MRPL43, DHRS7, EZR, CD46, TSR1, MRPL11, GUF1, CHCHD2, OCIAD2, MRPL35, ZNF346, MRM2, AP2A2, GTF3C6, TOE1, ARHGEF19, TIA1, SOD1, PKP2,
FAM91A1, POLE4, RPL5, CDYL2, TMEM14B, CDV3, NPM1, MAK16, CAND1, LIN7B, PREPL, FBXO42, ABCE1, TFAM, RAB32, TIMM10B, TMEM167A, SRSF11, SRRD, MT1E, XRCC5, LEPROTL1, MISP, NUDT19, RPUSD4,
OSGIN2, SDC2, SAC3D1, MRPL16, ISCA2, PPA1, SRPK1, PVR, KIF2A, KTI12, HNRNPM, RMND5A, NNT, ACLY, SMOX, UCK1, ZNF22, RAN, LAYN, SDHB, POTEF, ERVK3-1, STARD3NL, SNRPD3, GAREM2,
SH3D19, RAP1B, TCTN3, NEU3, SMYD3, IGF1R, SLC25A39, MCUR1, NKTR, EFTUD2, BMERB1, POP7, SLC39A14, PRNP, PDXDC1, FIP1L1, FSTL1, EEF1A1, RPS4X, MANBAL, SRSF7, S1PR3, SERPINE2, CEBPD, COX14,
MAOA, POFUT2, NBR1, TMEM98, CNOT8, DCTN4, HNRNPF, PSME4, TSLIG2, FBXO5, SLC25A17, CYTH3, MSRB2, TUBA1B, ZDHHC6, NSUN4, UFSP2, TMED10, MRPL15, SHCBP1, SSR2, MCMBP, CELF1, CSRNP1, OXSR1,
PDPR, JPT1, PSMD6, SAP18, CBX5, SSB, PPP2R2C, TAF7, ITPA, STOM, CCDC142, SYPL1, RPL21, TP53BP1, GHITM, CCDC152, MAPK14, NDRG1, MRPS7, CSDE1, AP1G1, LUC7L3, GMNN, XPO6, CCDC97,
TMCC2, MTMR12, USP9X, SRSF2, ARHGEF39, SMIM10L1, MED14, CLCC1, OLA1, NMRK1, ENOPH1, RANBP2, RPL36AL, VAMP7, TOMM20, SPRYD4, COX17, SNRPC, SEC61A2, CSNK1G1, RPS12, ZNF689, RIOK1, TMEM268, BIRC6,
RWDD1, SRI, RPSA, SRSF10, WDR45B, C15orf61, LSM6, CTNNA1, RAP1A, UBE2V1, MSANTD3, DCAF13, GPX1, CDKN1B, NPPB, RAB15, XPOT, BROX, SKA2, OSBPL9, MSL1, PPIF, GRB10, ARFGAP3, EEF1AKMT2,
TAF1C, NABP2, RNF141, PRKCH, PTGES3, SRSF9, SKA3, KHDRBS1, TTC39C, MON1B, SNW1, TRIM24, SDR42E1, DNAJC13, TUFT1, KMT5A, ZCWPW1, GFER, CREM, CCNY, DDX60L, MTMR3, SRFBP1, WIZ, CNKSR3,
CLIC1, TRAF3, CSNK1G3, BDH1, MRE11, TICRR, SLC31A1, SERBP1, ILDR2, GGCT, DDX18, SEPTIN7, VPS45, CD40, PCID2, TK2, DBI, STK39, PEBP1, NOP2, RTF2, LARP1, MTOR, PDCD2, PRRC1,
NDUFS3, SLC25A13, MOB3B, CDC50A, COL8A1, KLHL9, CDC6, YRDC, COQ8A, EP300, HMGB3, DNAJA1, NCBP2AS2, ACP2, TRIM32, TLCD1, GMEB2, NUP42, NOL10, MTCH1, INPP4B, DHX33, SETD3, DYNLL1, MRPS25,
TIMP3, LUC7L, ZNF691, TMED3, SUMO2, PDCD2L, SMYD2, SIVA1, TMEM200C, CDK5RAP2, COL5A1, PSRC1, COMMD8, LMAN1, NENF, PABPC4, CAPN2, RGS10, PHLDA1, DAB2, CPSF6, MYO5A, CDKN2C, BTN3A3, COX10,
MRPL42, SPTLC1, SRPK2, HSPA1A, C2orf42, NAPSA, TLE3, FBXO31, NOP16, MAGEA6, RNF38, DEK, KMT5B, DAZAP2, LYN, AGO1, E2F4, PDE8A, SCLT1, ING1, SF3A3, CCDC85C, ARMC1, MTREX, RPL3,
CEP55, SEC62, HTATIP2, TFRC, UNC119, MELK, PIGC, GORASP1, ZC3H11A, HEATR3, AP3D1, PSMA1, IFNGR1, TCP1, RELL1, ERGIC1, TPBG, SURF6, RGPD1, HNRNPAB, MLEC, SLC2A10, ELOA, GP6, COPS9,
SKIL, SNAI1, RPL29, CAMSAP1, CCDC106, TRA2B, CHSY1, TMEM65, THUMPD2, GPC6, LCOR, TMOD3, COX5A, BOLA3, ERRFI1, ARRDC1, IPO11, KAT14, OAF, PYURF, DCBLD1, ST13, TACR1, C12orf75, CANX,
HNRNPC, MRPS18B, DCTPP1, PLK2, GLTP, CNRIP1, ENTR1, MPLKIP, QKI, EPB41L2, RAVER1, PPP3CA, PMPCB, ANKHD1-EIF4EBP3, BEX3, LCAT, TAF8, HERPUD1, ZNF146, MAGEA12, SLC2A3, GALNT10, TSPYL1, CAPN1, SPCS2,
TTC23, LAMTOR5, PGK1, ACOT13, HNRNPR, AGPS, OTUD3, MUSK, BBIP1, ZNF766, TMCO1, NCAPD3, IL6ST, CDC42, NUDT4, SMIM44, ANO6, NDUFAF6, FDPS, RAB18, XRCC3, MYCBP2, TULP3, NDUFAB1, ZNF655,
COA7, YTHDF1, DEPDC1B, PEAK1, USP32, RAB1A, CD59, ATG5, MAX, EIF2A, IKBIP, SEPTIN2, RAB5C, PRPF3, FBXO17, RBIS, KIAA1191, NSA2, GPAT4, COA5, TELO2, XPO1, PUM2, HNRNPH2, USP46,
AREL1, SYT12, NDUFAF4, COA4, TSEN34, TAF9, DNAJC9, VTA1, REEP5, RABIF, STAMBPL1, HAX1, IPO7, MCAM, HSDL1, MED21, KIF20B, HLA-C, FAABTP, POLDIP2, CLASP2, NUDCD1, ALG14, PPIP5K2, CLTC,
CKS2, RAD54L, CHAF1B, PRELID3B, PRDM4, EXOSC10, MOCS3, MTHFD1L, MCM3, SLC30A1, SH3RF3, NPR2, AHSA1, MAFK, RASAL2, STX2, VPS4B, NEK2, IER2, GCLM, EXOC7, LMBR1, PDGFRL, SH3BP4, PHF10,
BYSL, OTULIN, RBMX2, PSMG3, MBNL1, MED12, GNL3, RSL24D1, DUSP3, HSD17B8, PERP, WTAP, DNPEP, RANBP1, USP6NL, CENPL, TMEM59, MNAT1, ESD, GLRX, PCGF3, DNAJC2, MSRA, ZNF317, YTHDF3,
DDX39B, ZFAND2B, CCDC6, TMX1, PGM2, RACGAP1, GPATCH8, PLIN2, COX18, CDH4, CD276, BLOC1S2, ATP1A4, YME1L1, CRTC2, CYB5R1, ZNF664, MYL12B, DGCR2, LRRC37B, ACTR10, ITGBL1, DCPH1, HSPE1, TUSC2,
RHOA, ANO2, IRF2BP2, ZNF652, ST6GALNAC6, NDUFB2, CALM2, CDH13, DCAF6, ATP6V1B2, FAM32A, UBL3, RPL19, ZFR, ABHD5, KPNA3, EIF3B, ZNHIT3, GOLGA4, RANGRF, AADAT, NRF1, LCLAT1, RAD21, NNMT,
ATP5PB, FAM168B, ARF6, CNOT6, SLC25A33, CMAS, SNX1, GTF3C3, ZWINT, PSEN1, GTF3C2, MTCH2, ARL6IP1, TPI1, TRNT1, DDX46, SMARCD3, ASH1L, COPB2, MOGAT1, DGUOK, TRIM45, SMIM12, MRPL33, FBXO7,
CAV1, SIRAL2, SLC25A4, DDX5, XRN2, ACTN1, NT5DC3, CYTL1, TSHZ3, SMAD1, RAB11FIP5, TMPRSS4, TMEM11, PTPN21, TRAFD1, TNFRSF10B, HACD2, RPS6KA1, NDN, SPPL2A, ARL6IP5, RNF11, SPCS1, NME1, IPPK,
GTF2H2, PPP1R2, SUN3, EEF1B2, DAND5, GPX4, PTK2, PLCG1, LPCAT1, ADRA2C, UNK, SCD5, RPF2, KDELR3, CSKMT, FBXO22, DCTN3, AK2, ZBED4, RNF2, POLR1E, AZIN2, TOR3A, EHD3, PXMP2,
EPDR1, GPKOW, IDS, AIG1, IDH3A, PEA15, SLC2A1, KIF3C, FAM117A, SLC43A3, TMEM177, GPN3, UQCRQ, UBXN4, GART, KLHL36, DDX56, MBD1, NEFL, CCT3, IFT46, UTP25, ZBTB24, UBE2B, ESCO2,
POLG2, INSIG1, AP1S2, RBM8A, TOP2B, SELENOW, ADNP2, N4BP2L2, PLEKHA1, PPP1CC, ERP29, LSM10, BMPR1A, TRMT10B, AKIRIN1, EBNA1BP2, WEE1, SMIM26, KLHL18, PTCD2, SOX17, MED27, SF3B1, TMEM106C, SLTM,
SLBP, SRSF1, NEMP1, TENM3, DHX9, MCM10, ARVCF, GTF2H5, BET1L, ZNF639, SH3BP5, PGF, POLR1D, SDHD, RBM4, CLN6, TMEM230, CTSC, TRIO, ESYT2, PTGFRN, ITGB3BP, INSIG2, RTKN2, DCD,
KTN1, WASHC2C, DNAJC5, UPF1, ANXA4, PRPSAP2, EZH2, ARMCX3, DCAF4, COX19, AMOTL1, TMED5, ZNF24, KHDRBS3, PDIA6, SLC35E1, DELE1, TRRAP, PPP2R3B, ARL8B, UGDH, IGSF8, FBXO30, BLOC1S5, YIPF5,
RPGRIP1L, IST1, TSPYL2, TTF1, PPP4R2, DNAJC19, DIS3, TPRG1L, PLAC8, DNAJC14, FEM1B, DYRK1A, PTMA, SRGAP2C, ABHD14A, LCMT1, MIGA1, MRS2, STX1A, RDX, GPX8, EXOG, SLC25A2, SP140L, NLRP2B,
MYL12A, RALA, ATP6V1D, TOP2A, ATP2C1, SNX19, DRAP1, RPL22, TMED9, ELOVL6, TTC3, MORN1, PRPF4, ZNF621, SEC23A, SLC35E2B, SS18L2, DTD1, WWC2, GALT, RBMX, VANGL1, PEX5, CHST10, KIF1C,
MYO1B, MMP16, HSBP1, EEF2KMT, PRIM1, C1GALT1, RAB3GAP1, ATL3, SLC35A5, DCBLD2, PCLAF, HPCAL1, ZNF354B, OARD1, SMARCA5, FBL, KIAA0232, CCDC127, GNG11, GLS2, MRPL18, ATP1B3, CCNDBP1, GPHRA, HSCB,
HNRNPA2B1, GNAI3, ADAMTS12, PPP1R14C, CASC3, TRIT1, METAP1D, RAB7A, THAP5, SLC35C1, CCNL1, MCU, METTL16, REEP4, AP2B1, ZNF514, HTD2, MGAT5B, SLC39A10, UBR5, U2AF1L4, NUP155, UTP18, GOT2, BCAS4,
INTS12, SLC12A4, SEL1L3, CENPV, TRMT10C, DUT, DPEP2, KPNA6, PCBP1, ZFAND5, SRSF5, ATG3, ZWILCH, PIN4, PTTG1, MTERF1, GIT2, PCNP, PSTK, PARP6, MAGEA2B, B4GALT3, DDX50, KIF3B, NADK,
BCORL1, XAGE1A, CYB5B, RAB30, PSMG4, ATF3, DRC4, POM121, MRPS5, RHOC, ATG4B, RNF20, G6PC3, MRPL57, MFSD12, GLIS2, HNRNPA1, ILF2, YWHAG, NME2, PGAM4, CNBD2, FBN2, NDC80, CHMP1A,
MAGEA1, GCN1, STMN1, CFDP1, DLC1, USP47, SMG5, CPA5, ANKRD39, EIF3H, PLAGL1, XPC, DDX20, WDR59, DUSP7, COX11, RBM25, CASP6, MAP4K5, FAM81A, LSM14A, MBTPS1, NXF1, ICAM3, THAP3,
COMMD7, PIP4K2B, ZNF316, SYNJ2, ZNF143, ARHGAP23, RBPJ, WDR7, NIFK, CCDC86, XBP1, SFR1, TRIM56, CCDC120, HMGCR, ACOT9, PDLIM3, CSTB, KLHL17, TMEM131, ATP6V1E1, RPRD1B, ARPC1A, MRPS14, C11orf24,
PYGO2, SNAPC1, GSKIP, RABL2B, HDHD2, PIP5K1A, MAD2L1, NDUFAF8, MEF2D, ALDH18A1, CERT1, RPS24, DBF4, NTPCR, CYLD, CCDC43, ALG13, UNC13B, ASB8, KRT34, TP53BP2, GTSF1, EMP1, ARL10, RPL27A,
MGST1, MYO1D, MRPS23, NOLC1, AFF1, SEL1L, INTS10, GPR107, SERINC1, NDUFB9, TUSC3, NUSAP1, MORN4, KCTD6, NUDCD2, TASOR, HOXA10, NDUFAF1, TCF15, MESD, FBXW7, DOCK5, NDUFAF2, HMGB2, HOXC13,
RPP30, AKR1A1, RAB24, ZBED11, TM9SF3, ZSWIM7, GDAP2, TOMM34, PABPC1, HNRNPD, LNP1, CCNH, ATRX, MRPL3, E2F6, DHFR, PLPP3, MTPN, REXO2, PHLPP2, BRICD5, GTSE1, PGM1, HIF1A, TSR3,
WDR90, MTMR9, RILPL2, FBXL3, MED26, TBC1D13, CIZ1, SLU7, CACTIN, SGTA, SPICE1, TMEM234, MIS18A, SARAF, GCLC, PAK1IP1, WDR82, APPL1, MOB1A, NCOA6, MYNN, DIAPH3, MRNIP, ZNF850, CWC15,
SCO1, C14orf132, EML3, SF1, SSRP1, SGK1, RAI14, PDCD6IP, SEMA4F, TTPAL, CENPC, ELFN2, CD9, PSME3, ANAPC16, AKR7A2, RAPH1, PTGES2, KIF4A, PTBP3, SZRD1, SENP5, KLF2, DNTTIP1, PPCDC,
TBL1XR1, SVIP, C9orf40, UBE2E3, MYO9A, KCTD20, HDAC1, PCGF5, EXOC5, ZNF277, SLC19A1, SLC30A9, MFSD11, OGT, TAF6L, MAN2B1, ZSCAN32, B4GALT7, METTL4, TMEM70, PTPRM, YWHAH, EP400, SNAP23, PRIM2,
SV2A, PRRC2C, KDM1A, YBX2, LTN1, ABCF2, DDX51, RAB23, SPDL1, ATAD2, PLEKHA3, MRAS, ELOC, SMDT1, MAGEB2, PAWR, IQCC, GLOD4, KNSTRN, GTF2H1, UBE2Q1, EIF2B5, PDIA3, SFXN1, HINT1,
BTF3L4, RRM2B, MAGT1, MCM8, COLEC11, RNF217, ATPAF1, SNTA1, RSAD1, HADHB, CSRP2, PDE1C, PEX11B, WDR1, MAP1LC3B, MDH2, AP1M2, CALML4, USP33, PDSS1, MED22, SLC29A3, FAHD1, PFKFB3, YES1,
ANKIB1, TCF7L1, WDR26, REXO4, TSC1, ARID4B, NHLRC2, GLO1, TUFM, ASF1A, ADGRA3

Link: https://pubchem.ncbi.nlm.nih.gov/compound/24883191
